hecogenin-3457
Homo sapiens, Harmonizome dataset CMAP Signatures of Differentially Expressed Genes for Small Molecules

Set type: small molecule perturbation
Association: gene-small molecule associations by differential expression of gene following small molecule perturbation
Measurement: gene expression by microarray

Increased expression (97):
- SDC2 (syndecan 2)
- AKT3 (AKT serine/threonine kinase 3)
- UNC119 (unc-119 lipid binding chaperone)
- MED18 (mediator complex subunit 18)
- KIF1C (kinesin family member 1C)
- NGLY1 (N-glycanase 1)
- DIO2 (iodothyronine deiodinase 2)
- RASAL1 (RAS protein activator like 1)
- GABRA2 (gamma-aminobutyric acid type A receptor subunit alpha2)
- JAG2 (jagged canonical Notch ligand 2)
- EXOC7 (exocyst complex component 7)
- SMTN (smoothelin)
- CDC42EP2 (CDC42 effector protein 2)
- PMS2P2 (PMS1 homolog 2, mismatch repair system component pseudogene 2)
- GSTM5 (glutathione S-transferase mu 5)
- HDAC6 (histone deacetylase 6)
- MST1 (macrophage stimulating 1)
- MAP3K6 (mitogen-activated protein kinase kinase kinase 6)
- POFUT1 (protein O-fucosyltransferase 1)
- RNF126 (ring finger protein 126)
- POM121 (POM121 transmembrane nucleoporin)
- YY2 (YY2 transcription factor)
- AKAP9 (A-kinase anchoring protein 9)
- CLN8 (CLN8 transmembrane ER and ERGIC protein)
- GPSM3 (G protein signaling modulator 3)
- GATA4 (GATA binding protein 4)
- ALDOB (aldolase, fructose-bisphosphate B)
- EPHX2 (epoxide hydrolase 2)
- ASAP3 (ArfGAP with SH3 domain, ankyrin repeat and PH domain 3)
- SCAI (suppressor of cancer cell invasion)
- NOS1AP (nitric oxide synthase 1 adaptor protein)
- PSMB2 (proteasome 20S subunit beta 2)
- SREBF2 (sterol regulatory element binding transcription factor 2)
- RGS4 (regulator of G protein signaling 4)
- ZCCHC14 (zinc finger CCHC-type containing 14)
- OSBP2 (oxysterol binding protein 2)
- KIAA0930 (KIAA0930)
- PCDHGB5 (protocadherin gamma subfamily B, 5)
- APPBP2 (amyloid beta precursor protein binding protein 2)
- EPOR (erythropoietin receptor)
- LTBP2 (latent transforming growth factor beta binding protein 2)
- CLTC (clathrin heavy chain)
- ABCB9 (ATP binding cassette subfamily B member 9)
- H4C6 (H4 clustered histone 6)
- PIGN (phosphatidylinositol glycan anchor biosynthesis class N)
- IDH2 (isocitrate dehydrogenase (NADP(+)) 2)
- ORAI2 (ORAI calcium release-activated calcium modulator 2)
- RNF122 (ring finger protein 122)
- SNW1 (SNW domain containing 1)
- DNMT3A (DNA methyltransferase 3 alpha)
- MICOS10P1 (MICOS10 pseudogene 1)
- SLC24A3 (solute carrier family 24 member 3)
- REEP1 (receptor accessory protein 1)
- KATNB1 (katanin regulatory subunit B1)
- AJAP1 (adherens junctions associated protein 1)
- MCF2L (MCF.2 cell line derived transforming sequence like)
- PATJ (PATJ crumbs cell polarity complex component)
- C3orf18 (chromosome 3 open reading frame 18)
- G6PC3 (glucose-6-phosphatase catalytic subunit 3)
- PLIN2 (perilipin 2)
- CLCF1 (cardiotrophin like cytokine factor 1)
- HFE (homeostatic iron regulator)
- PAOX (polyamine oxidase)
- ZFP36 (ZFP36 zinc finger CCCH-type)
- MARK4 (microtubule affinity regulating kinase 4)
- PBXIP1 (PBX homeobox interacting protein 1)
- SOX9 (SRY-box transcription factor 9)
- OAZ3 (ornithine decarboxylase antizyme 3)
- STON1 (stonin 1)
- ST3GAL2 (ST3 beta-galactoside alpha-2,3-sialyltransferase 2)
- ARL3 (ARF like GTPase 3)
- SCAMP1 (secretory carrier membrane protein 1)
- LRCH1 (leucine rich repeats and calponin homology domain containing 1)
- VAMP2 (vesicle associated membrane protein 2)
- BMP1 (bone morphogenetic protein 1)
- ABHD18 (abhydrolase domain containing 18)
- PER1 (period circadian regulator 1)
- INPP5J (inositol polyphosphate-5-phosphatase J)
- APOE (apolipoprotein E)
- ANP32A-IT1 (ANP32A intronic transcript 1)
- BAZ1B (bromodomain adjacent to zinc finger domain 1B)
- IGHG1 (immunoglobulin heavy constant gamma 1 (G1m marker))
- GINS4 (GINS complex subunit 4)
- POU3F4 (POU class 3 homeobox 4)
- FZD1 (frizzled class receptor 1)
- DAGLA (diacylglycerol lipase alpha)
- CD82 (CD82 molecule)
- ROBO1 (roundabout guidance receptor 1)
- TMEM212 (transmembrane protein 212)
- MEFV (MEFV innate immunity regulator, pyrin)
- APOM (apolipoprotein M)
- EMSY (EMSY transcriptional repressor, BRCA2 interacting)
- PRR4 (proline rich 4)
- ZNF652 (zinc finger protein 652)
- TRIM29 (tripartite motif containing 29)
- RBM19 (RNA binding motif protein 19)
- IQCC (IQ motif containing C)

Decreased expression (96):
ABCA11P, ACTN4, AFF4, ARHGAP10, ARRB1, ASH1L, ATP8B2, B3GNT2, B4GALNT1, BCAR3, BCORL1, C10orf88, C1orf35, CAPN15, CASD1, CASP3, CCDC85C, CDK5RAP2, CEBPA, CEP170B, CEP97, CGA, CILK1, CNKSR1, CORT,
COTL1, CTDNEP1, DSCAM, DUSP5, EEF1AKMT3, FAM53B, FBRS, FGGY, FKBP10, GFOD1, GPR87, H4C11, HAUS6, IFT81, IGFBP2, INF2, INPP5E, IPO8, KATNBL1, KATNIP, KRT8P12, LIN7A, LMBR1L, MAB21L4, MARF1,
MAST3, MCUB, MMP9, MUL1, NBEAL2, NEK11, OLFML3, PARP16, PCBP4, PCYT2, PIGZ, PPP4R3B, PRSS16, PUS7L, REPS2, RGL2, RNF121, RPH3AL, SCD5, SEMA4A, SIRT6, SKA1, SLC4A2, SLC68A1, SPATA2L,
SPINK4, STAG3L4, SUGP1, SUN2, TBC1D19, TBL1XR1, TMEM132A, TMEM183A, TMEM62, TPST1, TRIM25, TRMT13, TRMT2A, TRPC4AP, TUBGCP5, WDR33, ZKSCAN3, ZNF35, ZNF516, ZNF747, ZNF8
